Organism: Homo sapiens
Source: Enrichr library LINCS L1000 Chem Pert Consensus Sigs
Set type: genes differentially expressed after treatment with a drug or compound
Resource: https://maayanlab.cloud/sigcom-lincs/#/Download

Up-regulated or higher (247):
ACAT2, ACYP2, ADH1B, ADH5, ADIRF, ADM, AGT, AHR, AHSG, AK4, ALCAM, ALOX5AP, ANXA1, ANXA2, AP1S1, APBB2, APOA2, APOBEC3B, ARG1, ARHGAP15, ARHGDIA, ARHGDIB, ATF3, ATG5, ATP5F1C,
B3GNT2, BBOX1, BDNF, BIRC5, CA2, CALML5, CD200, CD58, CD69, CD74, CDC42, CENPU, CETN2, CGRRF1, CHMP6, CITED2, CKS2, CLDN10, CLDN8, CLU, CNN3, COMMD10, COMMD8, COX7B, CRIP1,
CRIP2, CRYZ, CSTA, CTSS, CXCL12, CXCL14, CYB5A, CYB5R2, CYB5R4, DCTPP1, DCUN1D1, DCXR, DDX21, DEFA4, DEFB1, DEPP1, DHRS3, DKK1, DLK1, DMAC2L, DMD, DNAJB4, DNASE1L3, DOK5, EAPP,
EGLN3, EIF2S1, EIF5A, ELANE, EMP1, EMX2, ENC1, EREG, F2RL1, FABP7, FAM107A, FGF13, FGFR3, FKBP1B, FLT3, FOLR1, FOXG1, FSCN1, FTO, GABRP, GATM, GINS1, GINS2, GJA1, GLIPR1,
GPM6B, GPN1, GSTO1, GTPBP8, GUCY1A1, GUCY1B1, HBB, HBD, HEY1, HHEX, HILPDA, HMGCS2, HOPX, HPRT1, HSBP1, HTRA1, ICAM3, IER3IP1, IFT52, IL1R2, ITGAE, ITGB3BP, KHDRBS3, KMO, KRT19,
KRT23, LAPTM5, LBP, LDB2, LMO2, LOX, LRRC17, LSM1, LTF, LY86, LYRM1, LYZ, MAD2L1, MAFF, MAP7, MCTP1, MED6, MNAT1, MPO, MRPL39, MS4A3, MTAP, NANOG, NAT1, NDRG2,
NDUFAB1, NDUFB5, NES, NHERF1, NLRP2, NME4, NMI, NNMT, NPY1R, NUBPL, NUSAP1, NXT1, NXT2, ORM1, PADI2, PCLAF, PCNA, PCOLCE2, PCTP, PDCD10, PDE4B, PDP1, PDZK1, PEA15, PEX3,
PLAC8, PLIN2, PLIN3, PLK1, PLP1, PNO1, POLE2, PROM1, PSMA6, PSMB3, PTX3, RAPGEF5, RBBP8, RBM3, RBM7, RBP1, RCAN1, RHOB, RMND1, RNASE1, RPA3, RPP40, RSL24D1, S100A8, S100A9,
SAMSN1, SAP30, SCGB2A1, SELENOW, SERPINA1, SERPINA3, SKP1, SLC27A2, SLC5A6, SNRPB, SNRPG, SPA17, SPC25, SPINK2, SRPX2, STOM, SUMO3, TCF4, TF, TFPI, TFRC, THBD, THBS1, TIMM8B, TLR4,
TMEM14A, TMEM47, TMOD1, TNFRSF11B, TPGS2, TPM4, TSPAN5, TSPAN6, TUBB2A, TXNDC9, TXNL1, TYRP1, UBE2E1, UCHL1, UFD1, UGT2A3, UGT2B28, VAMP8, VBP1, VCAM1, YWHAH, ZNF274

Down-regulated or lower (241):
ABCC3, ACADVL, ACSL3, ADAR, ADCY9, AGR2, ALDH1A3, AP3D1, APOD, ARAP1, ARG2, ARGLU1, ASNS, ATP10B, ATP2A2, ATP2A3, ATXN7, BAZ2A, BAZ2B, BCHE, BRD4, BST2, BTBD3, BTG2, C1R,
CALCA, CALCB, CALCOCO1, CANT1, CAPRIN2, CASP10, CBFA2T2, CCDC92, CCL18, CCNL2, CD46, CD55, CDC25B, CDH17, CDIPT, CDK5RAP3, CEACAM5, CEACAM6, CFB, COL14A1, COL15A1, COL16A1, COL4A5, COL7A1, COL9A2,
COLEC12, COQ8A, CREB3L2, CRISPLD2, CSAD, CTDSPL, CUX1, CXCL13, CXCL2, CXCL3, CYP1B1, DEGS1, DGCR2, DHRS1, DMBT1, DMTF1, DMXL2, DROSHA, DSP, E2F2, EIF1AY, EIF3A, ELP1, ERBB2, ESYT1,
F13A1, FAM120A, FAM50A, FKBP11, FNBP4, FUS, GABBR1, GANAB, GATA2, GLG1, GLS, GNAS, GOLGA8A, GOLGB1, GOLM1, GPATCH8, GSDMB, GSE1, HIP1R, HMGCS1, HMOX1, HNRNPH3, IGF2R, IGFBP5, IRS2,
ITGAV, ITGB1, ITPR3, ITSN2, KDM5D, KIDINS220, KLF5, KLK2, KMT2A, LAMB1, LEF1, LPCAT1, LPP, LUC7L, LUC7L3, MAN2A1, MAOA, MAST2, MED13, MICALL2, MLPH, MMP12, MYH10, MYH11, MYLK,
MYO10, N4BP2L2, NAV2, NBPF10, NDRG1, NFATC3, NINL, NKTR, NPC1, NPIPA1, NRIP1, NUMA1, NXF1, OGA, OGT, OSBPL10, PACSIN2, PAN2, PBX3, PCDH9, PCP4, PCSK5, PDE10A, PEG10, PFKM,
PIEZO1, PILRB, PLCB3, PLCB4, PLEKHA5, PNISR, PNN, POU2AF1, PRKCZ, PRP4K, PTCH1, PTP4A3, PUM1, PXN, RAB26, RABEP2, RAMP1, RANBP2, RBCK1, RBM26, RBM5, RBM6, RERE, RFX5, RNF167,
RPS4Y1, RSRP1, SCRIB, SEC31B, SEMA3C, SEMA4D, SFRP1, SFTPA2, SIDT2, SIK3, SIRT3, SLC20A1, SLC36A1, SLC6A14, SLC6A15, SLC7A1, SLC7A8, SMARCC2, SMCHD1, SNRNP70, SNX1, SOBP, SON, SPAG9, SPEN,
SPG11, SQLE, SRRM2, SRSF11, SRSF5, STAT1, STK38, STX16, SUGP2, SUN1, SYNM, TBL1X, TBX3, TFF3, TGM2, THOC2, TM7SF2, TM9SF3, TMC5, TPP1, TRAPPC3, TRPM4, TSPAN4, TSPAN8, TUG1,
TXNIP, TXNRD1, UBR4, UPF3A, USP47, USP7, VAMP1, WDR6, WLS, WNK1, ZC3H11A, ZC3HAV1, ZCCHC14, ZDHHC11, ZFC3H1, ZSWIM8

Gene list: ICI-162846
